Organism: Mus musculus
Source: Enrichr library Gene Perturbations from GEO
Set type: genes differentially expressed after knockdown, knockout, mutation or overexpression of the named gene
Resource: http://www.ncbi.nlm.nih.gov/geo/

Up-regulated or higher (264):
Acadvl, Pex11a, Vegfb, Rps27, Id1, Etfa, Apmap, Hba-a1, Oxld1, Atp5po, Ddx17, S100a1, Vps54, Msln, Pcx, Hsd11b1, Echdc2, Aldh6a1, Mknk2, Ppm1m, Pparg, LOC102640619, Phyhd1, Cox8a, Slpi,
Hibch, Atp5f1e, Ndufs5, Tmem43, Cavin2, Rbp4, Art3, Cenpv, Mat2a, Mpc1, Sult1a1, Gstp1, Adipor2, Dusp4, Mgst1, Mrps34, Plekhh3, Phyh, Gstm3, Rplp2, Cfd, Gbe1, Idh3g, Cd1d1, Mdh2,
Atp5f1c, Ces1f, Aco2, Ndufb10, Scd1, Akap12, Ndufa13, Rspo1, Cab39, Rgcc, Chchd10, Pink1, Rdm1, Dcn, Aoc3, Gpx1, Arl4a, Cluh, Thrsp, Prxl2a, Tmem134, Sfxn1, Chst1, Clpp, Lzts2,
Tspo, Jund, Rsrp1, Acbd4, Fgfrl1, Phlda3, Pigt, Csrp2, Rps12, Hk2, Gpd1, Rpl37a, Gpat3, Dnajc5g, Penk, Mgst2, Ndufs7, Igfbp6, Nenf, Uqcrh, Cdo1, Dbi, Aatk, Ltbp4, Pnpla2,
Plin4, Cyp2e1, Ifi27l2a, Ptprz1, Pygl, Gadd45g, Atp5pf, Ca3, Rps18, Ppa1, Klhl2, Gpx3, Gm15787, Selenbp1, Cdkn2c, Klf10, Ldhb, Timp4, Ivd, Pacsin3, Eif4a2, Trub2, Mrps16, Reep5, Anapc13,
Ndufa5, Clca1, Uqcr11, Rpl7a, Cox4i1, Pgrmc1, Atp5mc3, Rhobtb1, Aacs, Tspan12, Srebf1, Ephx2, Fasn, Inmt, Hoxa7, 2310010J17Rik, Bnip3, Adipoq, Selenbp2, Eif1, Asns, Pdhb, Tagln, Uck1, Grhpr,
Sqor, Uqcc3, Crat, Zbtb4, Mif4gd, Id3, Eci1, Slc25a4, Zfp503, Atp5pd, Cox17, Acot13, Chrdl1, CCL21C, Neat1, Nnat, Park7, Ndufb9, Csad, Pck1, Gsta3, Slc2a4, Barx1, Mid1ip1, Cox5b,
Plin1, Atp5f1d, Cables1, Bckdha, Cox6c, Plac9, Pmm1, Rabac1, Tkt, Slc27a1, Gsn, Fth1, Pxmp2, Agpat3, Aldh1a1, Cs, Ndufa7, Sncg, Ndufb11, Ndufa1, Pcsk6, Trf, Chchd6, Amy1, Eif3g,
Ech1, Slc25a19, Dtx2, Grcc10, Acta1, Myl9, Sun2, Hexim1, Pgm2, Cmbl, Ndrg1, Gadd45a, Paox, Klf4, C2, Klf2, Cox6a1, Htra3, Zfp637, Dmrt2, Retn, Scp2, B430319H21Rik, Lpin1, Por,
Brd2, Pnpla3, Atp5f1b, Echs1, Mcrip2, Ndufv1, Gabarapl1, Cpt2, Fmc1, Gale, Hba-a2, mt-Co2, Uqcrc2, Arxes2, Fcgrt, Eci2, Nbl1, Gstm1, Mccc1, Rnpepl1, Agt, Man2a1, Nat8l, Ndufa9, Atf5,
Apoe, Angptl8, Ndufb8, Dhrs7, Ces1d, Hbb-bt, Ldlr, Coxfa4, Thbd, G0s2, Cidec, Apol6, Pbxip1, Fabp4

Down-regulated or lower (336):
4930526I15Rik, Actg1, Actr3, Adam8, Adgre1, Adgre5, Adss1, Ahsa1, Akr1a1, Akr1b1, Aldh1a7, Aldh1l1, Aldh3b1, Aldoa, Alox5ap, Angptl4, Anxa1, Anxa2, Anxa5, Ap1s1, Arhgap25, Arhgef38, Arpc1b, Arpc2, Atp13a2,
Atp6v1f, Bcar3, Bcl2a1b, Bkgd, Blnk, C1qa, C1qc, C3, C4b, Calm2, Capg, Capzb, Carhsp1, Cavin3, Cbr2, Ccl11, Ccl2, Ccl6, Ccl8, Ccl9, Cd34, Cd52, Cd63, Cd74, Cd93,
Cfb, Cfp, Ckap4, Clec10a, Clec4b1, Clic1, Clta, Col1a1, Col1a2, Col3a1, Col4a1, Col4a2, Col5a1, Col5a2, Col5a3, Col6a1, Coro1a, Cotl1, Crip1, Crip2, Crlf2, Csf2ra, Cst3, Cstb, Ctsb,
Ctsd, Ctsh, Ctsl, Ctss, Ctsz, Cyb5b, Cyba, Daxx, Dazap2, Dbp, Dctn3, Ddit4, Ddr1, Degs1, Dgat2, Dok2, Gpt, Dynlt1b, Ear1, Ear10, Ebp, Efhd2, Ehd4, Lbp, Emp3,
Ercc3, Erp29, Evl, F13a1, Fads3, Fbl, Fhl1, Fn1, Fstl1, Ftl1, Gamt, Gm14326, Gng11, Gng5, Gpc1, Grn, Gsto1, Gyg1, Gys2, H2-Aa, H2-Ab1, H2-D1, H2-DMb1, H2-Eb1, H2-K1,
H2-M2, H2-Q2, H2-Q4, H2-Q5, H2-Q7, H2-T23, H2bc1, H2bc12, H2bc14, H2bc26, H2bc4, H3c14, H3f3a, Hebp1, Hexa, Hfe, Hilpda, Hmga1, Hmgcs1, Hmgn2, Hmox1, Hp, Hprt1, Hspa5, Hspa8,
Dap, Ifngr1, Igf1, Igfals, Ighm, Itgb5, Itm2b, Junb, Mpp1, Lamc1, Lamp1, Lamtor1, Lamtor3, Lars2, Lctl, Ldha, Lep, Lgals3, Lgals3bp, Lgmn, Lmna, Lmo4, Lpgat1, Lpl, Lrg1,
Lrpap1, Lum, Ly86, Lyz1, Lyz2, Maged1, Map7d1, Mest, Metrnl, Mfge8, Mien1, Mmd, Mogat2, Morf4l2, Mpeg1, Mrap, Mrps6, Msrb1, Mt2, Mtarc1, Psap, Mxra8, Mylk, Myo1g, Naaa,
Nedd8, Nme2, Nnmt, Npc2, Npr3, Nptn, Nrros, Olfm1, Orm1, Orm2, Oxct1, P4hb, Palld, Paqr9, Pcbd1, Pcna, Pcolce2, Pepd, Pfkfb4, Pgam1, Pgd, Pgk1, Pigs, Pirb, Pla1a,
Plbd1, Pld3, Plekho1, Plin2, Plpp3, Pls3, Polr2g, Pomp, Postn, Ppic, Prelp, Prnp, Prps1, Prxl2b, Psma1, Psmb10, Ptgr1, Ptpra, Rab29, Rab7b, Ramp2, Ran, Rarres2, Rasl2-9, Rer1,
Retnla, Rheb, Rhoc, Rnase2a, Rnf11, Rpl10, Rpl17, Rpl22l1, Rpl6, Rps27l, Rps8, S100a10, S100a11, S100a4, S100a6, Saa3, Sar1a, Scd2, Scpep1, Sdcbp, Sdf2, Sec22b, Sec61b, Sec61g, Selenof,
Selenop, Sem1, Septin9, Serf1, Serf2, Serinc1, Serpina3m, Serpina3n, Serpinf1, Serping1, Serpinh1, Sh3bgrl3, Slc25a10, Sod2, Sparc, Spcs1, Sqstm1, Srgn, Sri, Stmn1, Sub1, Sumo1, Tagln2, Tapbp, Tdrd7,
Thyn1, Timp2, Timp3, Tmed10, Tmed3, Tmed9, Tmem254, Tmsb4x, Tpi1, Tpm4, Tpt1, Trem2, Trp53inp2, Tspan17, Tuba-rs1, Tuba1a, Tuba1b, Tuba1c, Tuba3a, Tuba4a, Tubb2a, Tubb5, Tubb6, Tyrobp, Ubb,
Ubc, Ubd, Unc119, Vim, Vkorc1, Wdr1, Wfdc17, Wfdc21, Ywhah, Ywhaq, Zyx

Gene list: Rora KO mouse GSE23736 sample 1155
Study: GSE23736
